Gene list: AA-10-BH32_10uM
Species: Homo sapiens
Database: Harmonizome dataset NIBR DRUG-seq U2OS MoA Box Gene Expression Profiles
Description: Dose=10uM, (2S)-N-[(1S)-2-[(3aR,7aS)-7-oxo-6-(2-phenylethyl)-2,3,3a,4,5,7a-hexahydropyrrolo[2,3-c]pyridin-1-yl]-1-cyclohexyl-2-oxoethyl]-2-(methylamino)propanamide, Inhibitor of Apoptosis Proteins (IAP) Inhibitors;Apoptosis Inducers targeting XIAP (Novartis, 59788086)
Link: https://pubchem.ncbi.nlm.nih.gov/compound/59788086
Set type: drug perturbation
Association: gene-drug perturbation associations by differential expression of gene following drug perturbation
Measurement: gene expression by RNA-seq

Increased expression (21):
MT2A TRAF1 MT1E SELENOM SAA2 IL32 LAYN BIRC3 PYCR1 EIF3B SYNGR2 TXNL4A HRNR C4BPB MMP9 PPP1R14B GRINA G0S2 TMEM147 CLN6 SH3BGRL3

Decreased expression (17):
- TMSB4X (thymosin beta 4 X-linked)
- CRYAB (crystallin alpha B)
- GSN (gelsolin)
- RBP1 (retinol binding protein 1)
- SMIM29 (small integral membrane protein 29)
- C1orf198 (chromosome 1 open reading frame 198)
- TPM1 (tropomyosin 1)
- MYL6 (myosin light chain 6)
- DHRS2 (dehydrogenase/reductase 2)
- MAGED1 (MAGE family member D1)
- TNNI3 (troponin I3, cardiac type)
- CPA4 (carboxypeptidase A4)
- C12orf57 (chromosome 12 open reading frame 57)
- NPC2 (NPC intracellular cholesterol transporter 2)
- PDXK (pyridoxal kinase)
- HSPB1 (heat shock protein family B (small) member 1)
- LMCD1 (LIM and cysteine rich domains 1)
